BRD-K16251850
Homo sapiens, Harmonizome dataset LINCS L1000 CMAP Chemical Perturbation Consensus Signatures

Set type: small molecule perturbation
Association: gene-small molecule associations by differential expression of gene following small molecule perturbation
Measurement: gene expression by L1000 assay

Increased expression (203):
MICALL2, SLC25A1, ATP6V0D1, ADTRP, FRMD4A, EMP2, MTMR12, AHCYL2, TRADD, RENBP, NRXN1, CHMP1A, FABP7, BBLN, HLA-DQA1, ICAM1, VWA5A, TM7SF2, PBXIP1, NAGA, ASTN1, SYNGR2, NDRG4, GPX4, ATP6V0C,
SUSD5, SULT1A2, NOSIP, BIRC3, ATP1B2, SULT1A1, SFXN3, NRCAM, INPP5K, RNASET2, ZNF394, BMP2, LYPLA2, ADGRL3, BAIAP3, PLP2, FCGBP, LGALS9, G6PD, UQCRC1, CTSA, MAPK3, TLE3, TSPAN7, MTMR14,
CSNK1D, CST6, CYSLTR2, CORO1B, CLEC1A, MT3, SLCO1C1, BSG, PTEN, CS, DNAJC4, LYZ, RPL13P5, HNF4G, ATOH1, ACADS, FAR2, USP4, CHI3L2, APOE, DNAI4, NELL2, SDHAP1, CAMK1, NME3,
SLC39A1, EIF4A1, POR, MEP1B, CHFR, LIMCH1, PDK3, IRF7, GNAI2, CDK16, PDK4, SMPD2, EZR, ALDH2, HMOX1, ANKRD40CL, ITGA7, AKAP8L, METRN, DNM2, SDHA, GAK, USP11, CACNA1I, CCL2,
TGFB2, CLN3, IL17RC, MICAL1, TXLNG, HLA-E, PLD1, TNFRSF11A, RAB4B, KATNB1, SPRING1, PSAP, PTTG1IP, TENT5A, HLA-DQB2, YKT6, CRAT, STAB2, STXBP1, CSF1R, BCL7A, MGST2, LONP1, MLYCD, CD3D,
CHST5, IFT122, KLRB1, KITLG, MAP3K13, DNAH9, SCAMP2, ST6GALNAC4, LGALS3, WRN, MYO1A, NPTX2, RASSF1, GRN, TIMP4, ACTMAP, ZSCAN5A, AP5Z1, CD63, PAFAH2, HHLA2, NR2E1, OGA, SERPINB9, LCK,
CEMIP2, SPOCK2, PFKL, RGS6, CAPN9, WIPI2, SEMA5A, CEP112, HEY1, IGSF1, SPATA6, KIF22, TUBB4B, SLC15A3, MX1, EEF1A2, TMEM255A, TYMP, MAOA, PECR, FNTB, PPARD, PLA2G10, GSN, SYP,
SLIT1, APOBEC1, POU2F1, ADCY6, NFKB2, DTNA, TADA3, RNASE6, PHKA1, MCOLN3, PRKRIP1, CLCA1, SMOX, ARL8B, DIO2, FADS3, TPSAB1, DLST, ZNF550, TAPBP, CPM, USP9X, ADORA3, ATP1A2, DNMT1,
FLVCR2, BCL6, TNFAIP3

Decreased expression (212):
PTGIS TEX30 METAP1 CEP192 CALB1 SNAI2 DGKB PKP4 UPK1B TIA1 KDM8 STRN3 GPX2 STAU2 CRYZ FPR2 EEF1E1 DRD1 SNAPC5 LRRC15 PDS5B PSMA2 UBE3C CCN4 HTR2C
PPP1R8 CCDC90B LDAH GPSM2 AQP9 CYP4F3 BHMT2 GJB1 UMPS MME NEDD4 ARGLU1 FGF7 MOB1A FAT4 COPS5 ANO1 SOX15 WT1 KIF26B UBE2V2 ZNF692 SMCHD1 DUSP11 URI1
FBXL5 COL16A1 COL5A2 COL5A1 MRPL16 MAP4K5 F11 RPS7 EPYC PMAIP1 VPS54 CCT4 CPN1 CSTF3 CSNK1G3 KATNBL1 SRBD1 MTX2 BAG2 SMTN C11orf58 GPX7 GAS1 CEL SLC12A8
APOF SEH1L FASTKD2 SMC4 SUCLG1 PFN2 ADAMTS2 SERPINA10 OLFML2B LCMT2 IFI16 ACAA2 BICC1 EEF1A1 NIF3L1 AFM TBL1Y TDP2 CETN3 FH SMARCE1 EPCAM SEC23A SNUPN SOCS2
F9 WDR77 LPA SUCLA2 CCND1 COL11A1 PEX5L ARMC1 KHDRBS2 NAA50 SUGP2 RALBP1 DLK2 GRP RFC4 SPIN1 KNG1 MPHOSPH10 ATP11B HMGXB4 HOXA1 DHRS1 CDYL LIMK2 RALB
CUL1 PSMA5 NDUFS1 FGL1 CBR4 LILRB2 ADH5 PMS1 PKD2 ECM2 NAB1 ARFGEF1 IFNG LPAR2 DCTN6 GABRR1 DPYSL3 VGLL3 GINS1 ADSS2 ANKRD27 MTIF2 CPN2 KCNJ1 THBS2
PHKB PRND ENTPD3 HSD17B1 ST18 VCAN WNT2B FHOD3 MRPL39 ZCCHC24 ATP5PB COL10A1 LUM ADAMTS5 PCBP1 UTP11 RIOX2 OMD ASXL2 PTS SLC10A1 MCTS1 NDUFAF1 PRSS1 PRRX2
LAMTOR5 PPA2 KAT6B AMIGO2 ROCK1 NARS2 TUBGCP3 DGCR11 MTERF3 GUCY1B1 MGAT2 NEMF RASL12 MASP2 C1D HMG20A HIBCH POP4 ACYP1 PRKD1 MYLK STAMBP MTREX PDE10A AFDN-DT
TPRKB KCNB2 SMYD3 CD248 LARS2 DPYS ARPC5 DCN PLG SLC27A5 F2 WDR12
